Gene set: KLF4
Species: Homo sapiens
Database: Harmonizome dataset LINCS L1000 CMAP CRISPR Knockout Consensus Signatures
Description: Kruppel-like factor 4 (gut).  (NCBI Entrez Gene Database, 9314)
Link: https://ncbi.nlm.nih.gov/gene/9314
Set type: gene perturbation
Association: gene-gene associations by differential expression of gene A following perturbation of gene B
Measurement: gene expression by L1000 assay

Increased expression (249):
MAP7, WDR7, CXCL9, GNAS, SSBP2, CHI3L1, JCHAIN, CHAC1, TIMM22, S100A8, MMP9, POU2AF1, RRS1, LYZ, AKAP8, TMEM158, CA12, CA2, LTF, DNAJA3, AMIGO2, LUM, CSTA, HBD, PDE8B,
CXCL13, ADAMDEC1, CCL19, SERPINB5, ZNF91, GBE1, BEX4, VPS4B, MZB1, LDOC1, CLU, ANXA1, KRT7, SCGB2A1, BASP1, TXNL4A, CST7, HK2, CD79A, PAX5, SMAD7, ATP6V1D, BLNK, CD52, PRKAR2B,
CSF2RB, TCEAL9, MPO, HOPX, FKBP11, MMP12, TXNL1, MBD2, METRN, CKS2, EIF1AY, ALDH1A1, SOD2, TSPAN13, VPREB3, CKAP4, SRGN, MXRA7, KRT5, TPSAB1, CD9, GALNT1, PNMA8A, BAD, DCLK1,
KRT15, CD79B, POLR2L, NPEPL1, NXN, KLF5, FCER1A, SPINT2, MS4A1, AUTS2, DGKZ, MTCL1, HIRA, SPINK2, VIM, ELANE, RND3, KDSR, LOXL1, EHF, IGLL1, PTGDS, RAD23B, CCL5, KDM5D,
ACTN1, HTRA1, PRG2, FST, GAS1, AHSP, CXCL10, ITGAE, PLBD1, MSMO1, PEG10, TPD52L1, CAMP, MS4A3, MAP3K5, MIR22HG, NVL, ALDH7A1, TFPI2, GULP1, SRC, CPA3, FTH1, CYP27B1, TRIM16,
GBP1, VAMP1, CTSG, SLC14A1, RFTN1, LAMTOR3, PDGFRA, HACD1, CHKB, PLEKHM1, CYBB, MCUB, TCL1A, PDE10A, TPM2, GADD45A, CD19, VEGFC, CDKN2AIP, ITGA2B, GNG11, TAP1, CLDN4, KRT13, PITX1,
PLA2G2D, TACSTD2, IDO1, TENT5C, GALNT3, HNRNPL, TLE5, CNN3, SIK1, PDLIM3, GPNMB, LRRC15, CD177, RAP1GAP2, CD8A, NARS1, RNF6, CD40, JMJD6, CTNND1, KRT16, WTAP, ZNF329, GRIA2, NPY,
PFN2, PPP1R1A, CXCL11, SLPI, CD22, PLAAT3, GLOD4, PERP, MALL, FAM162A, NEAT1, HAUS3, ATP5MJ, MB, WARS1, SOX9, REXO2, ADAMTS1, TOP1, GJA1, DLEU1, PTPRCAP, STC2, UXT, CLDN7,
SCPEP1, PLA2G4A, SELENOT, ACTR3B, KRT8, SUPV3L1, SH3BGRL, RABL6, CLC, TGFB1I1, SOX11, PDP1, EPHA2, TMEM70, P2RX5, ASNS, DPYSL3, ZSCAN18, CYTL1, CWH43, PXDN, BEX3, GZMK, KLF1, DCN,
PPP3CA, CYB5A, TSPO, PLAAT4, SERPING1, CLINT1, SNRPG, PTP4A1, STRN3, DDX21, AZU1, CRYM, MYBL1, PHACTR2, CRCT1, KRT14, DUSP2, MGAM, ZDHHC13, POLR2J2, TNFRSF17, CRISP3, SGK1, APOC1

Decreased expression (249):
RRAGA, MX1, TNFSF10, ISG15, IFI44L, IFIT1, PSMD4, IFI27, IFI44, OAS1, MX2, PTPRN2, OAS2, SERPINA1, RNASET2, TMEM176B, AOC1, PHLDA1, PLIN2, SMC1A, SPATS2L, GPC3, NFATC3, JPT2, IFI6,
TMEM176A, DEFB1, TNFRSF10B, CD93, DHRS2, GNAI1, PDZK1, CASP1, CEMIP, XAF1, TREM1, HOXB6, CDK5RAP3, IL17RB, AGT, TUBB2A, PELI1, RNF128, GPX2, SCD5, SORD, MAFB, CCL4, BIRC3, CCL20,
ARID4A, C14orf132, PIR, LAMA4, TFPI, MED1, HERC5, CDC42EP3, EDNRB, PCTP, TUBB2B, TXNIP, ACKR3, MAMLD1, OAS3, ALB, LRP4, NEK3, NBPF10, AOPEP, PLLP, PSAT1, TDRD7, CFI, LCP2,
GAS7, AIM2, EPHB2, MAGEA3, RGS10, TNFRSF1B, ENPP4, MDK, ABHD2, AQP1, ASXL2, CPD, OXA1L, EIF3D, RELB, SERPINF1, MATN2, XPO7, FOSB, LYPD1, NCF2, DDX11, PIPOX, RSAD2, PLAT,
OPHN1, RCBTB2, SNX10, CES1, ELOVL2, DMD, CDC14B, SPINK1, ACSL5, IFIH1, CHN2, CBX1, ABCG2, THBD, ATP10B, SIGLEC1, GPR183, MS4A4A, CD86, AKAP12, BRCA1, NAT1, HAL, PBX3, CD83,
TGFBI, KDELR3, MBD1, IL2RA, ZC3HAV1, FAXDC2, EGR3, PAN2, UGT2B28, ADCY3, ST3GAL6, HMGB3, SERPINA5, EXOC5, CEACAM6, GSTA4, APOLD1, SLC19A2, DKK1, IFI16, MCOLN1, PIGC, HP, ZBTB18, SATB2,
F8, TCIM, CXCL8, HERC6, DIAPH2, ANKS1B, IFIT3, USP18, NLGN4X, MAGED2, ADAR, MAGEA1, GATM, RUBCNL, FCGBP, RPS6KA3, DCTN4, IGF2BP3, BARD1, DAPK1, AP1S2, SERPINC1, TKTL1, MTUS1, GAB2,
CRYBG3, LAMA3, C4BPA, FGF13, BST2, LAGE3, ALDH3B2, SAMD9, BAG2, GNAQ, PPARG, LPAR6, COL21A1, DPYSL4, DNMBP, EIF2AK2, SNX11, PNPO, SSR2, TSPAN8, MYO1C, AMACR, NREP, MAGEA12, LANCL1,
TTC3, PSMB4, ACTA2, CYP3A5, TCTN2, POGLUT2, FABP1, HSPA12A, HS3ST1, PTTG1IP, MGLL, TUG1, AK4, STXBP6, CEACAM1, NBR1, PQBP1, AGTR1, IGFBP4, P2RX4, SPRED2, ZDHHC6, AGA, PROM1, RTP4,
CD99, GBA1LP, MYD88, ATIC, SOX13, ANO1, VSIG4, EGR2, WASF2, ADAP2, NOTCH2NLA, JAK1, HTATIP2, F3, DENND4C, AHNAK, ALG13, PDZD2, CALCOCO2, SNAP25, HOXD1, SPP1, EMP2, NAB1
